# BRD-K05396879_15-delta prostaglandin J2_PC3_6.0_h_10.0_um

Organism: Homo sapiens
Source: Harmonizome dataset LINCS L1000 CMAP Signatures of Differentially Expressed Genes for Small Molecules
Set type: small molecule perturbation
Association: gene-small molecule associations by differential expression of gene following small molecule perturbation
Measurement: gene expression by L1000 assay

Increased expression (106):
LEF1, SELE, PPP1R15A, SLC16A1, NOTCH3, IL6R, PLCB3, SLC7A11, MTUS1, PMAIP1, CRISP3, SERPINB3, IER5, TBC1D9, MYC, GCLM, IFI27, ITM2A, FIS1, CHI3L2, COL6A1, CHAC1, IL17RB, DNAJB1, DNAJB4,
KLF4, RHCG, SLC26A2, TSPYL5, HAPLN1, GCLC, MSX1, COL5A1, UGDH, MPO, COL3A1, DCHS1, UCP2, BAG3, MAFB, RPL27A, ST3GAL6, DNAJA1, CPVL, PIR, SCGB2A1, AKR1C2, FASTKD5, EPHX1, ALDH1A1,
HSPB8, NR0B1, HSPA6, OLFML3, HLA-DQA1, CBR3, HSPE1, DDIT4, NEAT1, ASNS, ANGPT2, LY6D, ME1, SLC75A1, GLUL, EYA2, TSPAN7, 1060P11.3, KRT13, AKAP8L, CTH, FTH1, MT1M, PENK, SCUBE2,
ATF3, ALDH3A1, ASPN, SLC30A1, JUN, MAST2, SERPINH1, SPRR3, HMOX1, XIST, HSPA4L, DCN, HSPH1, SERINC5, DEFB1, HSPA1A, DLK1, FOLR1, ZFPM2, CYP4B1, RGCC, TCEAL9, AKR1C1, SQSTM1, ABCG2,
ECM1, TXN, ZNF423, SSPN, TMOD1, FUCA1

Decreased expression (102):
- HOPX (HOP homeobox)
- ALDH1A3 (aldehyde dehydrogenase 1 family member A3)
- HS2ST1 (heparan sulfate 2-O-sulfotransferase 1)
- AMIGO2 (adhesion molecule with Ig like domain 2)
- CEACAM5 (CEA cell adhesion molecule 5)
- STC1 (stanniocalcin 1)
- THBS2 (thrombospondin 2)
- CAMK2N1 (calcium/calmodulin dependent protein kinase II inhibitor 1)
- IGHM (immunoglobulin heavy constant mu)
- SERPINE2 (serpin family E member 2)
- HOXA10 (homeobox A10)
- BIRC2 (baculoviral IAP repeat containing 2)
- ERAP1 (endoplasmic reticulum aminopeptidase 1)
- NFE2L3 (NFE2 like bZIP transcription factor 3)
- ST6GALNAC5 (ST6 N-acetylgalactosaminide alpha-2,6-sialyltransferase 5)
- CNR1 (cannabinoid receptor 1)
- DKK1 (dickkopf Wnt signaling pathway inhibitor 1)
- ENC1 (ectodermal-neural cortex 1)
- EPCAM (epithelial cell adhesion molecule)
- MCTP1 (multiple C2 and transmembrane domain containing 1)
- ITGA3 (integrin subunit alpha 3)
- EIF5A (eukaryotic translation initiation factor 5A)
- HOXA5 (homeobox A5)
- NRGN (neurogranin)
- TPBG (trophoblast glycoprotein)
- ASPH (aspartate beta-hydroxylase)
- CAST (calpastatin)
- CD9 (CD9 molecule)
- RBP4 (retinol binding protein 4)
- TGFA (transforming growth factor alpha)
- SPARC (secreted protein acidic and cysteine rich)
- MMP1 (matrix metallopeptidase 1)
- TOP2A (DNA topoisomerase II alpha)
- LPXN (leupaxin)
- NUAK1 (NUAK family kinase 1)
- TM4SF1 (transmembrane 4 L six family member 1)
- RGS13 (regulator of G protein signaling 13)
- SDC4 (syndecan 4)
- BHLHE40 (basic helix-loop-helix family member e40)
- ADAMTS1 (ADAM metallopeptidase with thrombospondin type 1 motif 1)
- MARCKSL1 (MARCKS like 1)
- CXADR (CXADR cell adhesion molecule)
- SELENOP (selenoprotein P)
- NR4A2 (nuclear receptor subfamily 4 group A member 2)
- SKAP2 (src kinase associated phosphoprotein 2)
- OLFM4 (olfactomedin 4)
- SORL1 (sortilin related receptor 1)
- SERPINA1 (serpin family A member 1)
- CD24 (CD24 molecule)
- TYROBP (transmembrane immune signaling adaptor TYROBP)
- OSBPL10 (oxysterol binding protein like 10)
- RNF128 (ring finger protein 128)
- ID3 (inhibitor of DNA binding 3)
- CCNG2 (cyclin G2)
- MYBL1 (MYB proto-oncogene like 1)
- IER3 (immediate early response 3)
- TFF1 (trefoil factor 1)
- AREG (amphiregulin)
- TFPI (tissue factor pathway inhibitor)
- TGM2 (transglutaminase 2)
- TNC (tenascin C)
- NPAS2 (neuronal PAS domain protein 2)
- PTGS2 (prostaglandin-endoperoxide synthase 2)
- DUSP4 (dual specificity phosphatase 4)
- IFI6 (interferon alpha inducible protein 6)
- CXCL2 (C-X-C motif chemokine ligand 2)
- SCGB2A2 (secretoglobin family 2A member 2)
- NPTX2 (neuronal pentraxin 2)
- G0S2 (G0/G1 switch 2)
- LAMC2 (laminin subunit gamma 2)
- PLAAT3 (phospholipase A and acyltransferase 3)
- POSTN (periostin)
- MYH11 (myosin heavy chain 11)
- FHL1 (four and a half LIM domains 1)
- FST (follistatin)
- PYGB (glycogen phosphorylase B)
- LAMA3 (laminin subunit alpha 3)
- ITGAM (integrin subunit alpha M)
- CXCL14 (C-X-C motif chemokine ligand 14)
- TMEM158 (transmembrane protein 158)
- PLIN1 (perilipin 1)
- FARP1 (FERM, ARH/RhoGEF and pleckstrin domain protein 1)
- ARID5B (AT-rich interaction domain 5B)
- LMO3 (LIM domain only 3)
- ATP8A1 (ATPase phospholipid transporting 8A1)
- SLC2A5 (solute carrier family 2 member 5)
- SOX4 (SRY-box transcription factor 4)
- SOX9 (SRY-box transcription factor 9)
- DUSP6 (dual specificity phosphatase 6)
- MET (MET proto-oncogene, receptor tyrosine kinase)
- IGFBP3 (insulin like growth factor binding protein 3)
- CHRDL1 (chordin like 1)
- PCP4 (Purkinje cell protein 4)
- DUOX2 (dual oxidase 2)
- CDC25B (cell division cycle 25B)
- SFRP1 (secreted frizzled related protein 1)
- VSNL1 (visinin like 1)
- NFIB (nuclear factor I B)
- RGS2 (regulator of G protein signaling 2)
- CTSC (cathepsin C)
- ECT2 (epithelial cell transforming 2)
- LIF (LIF interleukin 6 family cytokine)
